Organism: Homo sapiens
Source: Enrichr library LINCS L1000 Chem Pert
Set type: genes differentially expressed after treatment with a drug or compound
Resource: https://clue.io/

Up-regulated or higher (57):
ABI2, ACBD3, ADH5, AFF3, AGO2, AHCYL2, ANXA2P2, APAF1, ARID4B, ARL4C, ATP6V0A1, BABAM2, BCKDHB, BRD3OS, CAPNS1, CARMIL1, CBLL1, CCDC144A, CCDC15, CDC20, CLEC16A, CMAS, CNOT8, COMT, CPNE3,
CRNN, DECR2, DICER1, DKFZP434A062, DYNC1LI2, FOXJ1, FUBP1, GP2, GTPBP8, HESX1, HOXD3, HSD17B11, IFI44L, IGF1R, IGHM, IL27RA, IL6ST, MTCL1, NR0B1, NR0B2, NTRK3, PACSIN3, PLEKHH3, PLS1, PRKCI,
PSMB10, PTK2B, RECK, SOX4, TAF7L, TMEM267, ZWINT

Down-regulated or lower (38):
ACO2, ADD1, AKR1B1, ARFIP1, ARSD, ASF1B, ATP1B1, ATRN, C11orf71, CALM1, CALU, CASP10, CCDC59, CLDN4, COMMD4, COMT, DCAF7, EIF2D, GM2A, HLA-DMA, IDE, ITGBL1, JPT2, LDAH, LILRB3,
LINC01565, NOSIP, NPEPL1, NQO2, PRCP, PRKCQ, PTPRK, REEP4, RPA1, RREB1, RRP1B, SCARB1, SOX11

Gene set: CPC019 MCF7 6H-BRD-K34092011-10.0
